# 6hr naproxen

Organism: Rattus norvegicus
Source: Enrichr library TG GATES 2020
Set type: genes differentially expressed in rat or human cells and tissues after a compound
Resource: https://toxico.nibiohn.go.jp/english/

Genes (256):
Fndc3b, Stat3, Polr1f, Cxcl12, Gpam, Eprs1, Znrf1, Nek6, Ube2q2, Asl, Rbm47, Irf2bp2, Dnaaf9, Btg1, Mrpl15, Hyal3, Slc22a5, Pno1, Lepr, R3hdm2, Ablim3, Lrrc28, Nfe2l2, Fga, Cdc50b,
Asap2, St3gal1, Nampt, Hao2, Rhobtb3, Lamp1, Eci1, Trim2, Anks4b, Odf4, Myorg, Edc3, Ugt2b34l1, Hycc2, Dyrk2, Mmp14, Slc39a14, Rbm48, Igfbp1, Cyp2a1, Rpa1, Ptpn1, Twf1, Pak1ip1, Thoc5,
ZNF436, Abhd13, Smtn, Trib1, Myd88, Ugt2b, Acsm2, Cxcl1, Cyp26b1, Slc25a42, Siglecf, Txnrd1, Fmo5, Acly, Edem1, Tnfrsf21, Afmid, Rnf144a, Spink1, Pla2g12a, Azin1, Chd7, Cyp4a3, Sfpq, Tsc22d1,
Cnrip1, Gnat1, Phlda3, Mfsd2a, Socs3, Hspb8, Aldh1a7, Kank1, Slc45a3, Adamts7, Aebp2, Sesn1, Ube2g2, Pnkd, Lysmd2, Pprc1, Bmf, Coq10b, Ptpn2, G0s2, Rnf144b, S1pr1, Kdm5b, Hs2st1, Ppfibp2,
Tppp, Anapc2, Hmgn3, Cebpb, Sphk2, Lysmd3, Tcf7l2, Mxi1, Nlk, Chdh, Csrp2, Thbd, Tp53i13, Acer2, Pptc7, Mt2, Dsc2, Gpr146, Nav2, Nostrin, Mid1ip1, Trim3, Cpb1, P4ha1, Tbc1d31,
Rab40b, Gjd3, Onecut2, Fbxo5, Rtp3, Ptpn3, Insig2, Mafg, Svil, G3bp2, Fkbp5, Ccnd1, Bcl3, Hes6, Gcnt2, Mcm4, Rpf2, Rbm27, Por, Tat, Gramd4, Enc1, Hsdl2, Spsb4, Slc4a4,
Il6r, Mtss1, Il6st, Xiap, Nolc1, Znrf2, Crispld2, Alpl, Eif4h, Cyp4a1, Gadd45b, Egr1, Atosa, Inhba, Lrg1, Pde4dip, Irak3, Chka, Poteml2, Nherf1, Trim24, Tmem39a, Ppp1r14a, Rab30, Eif1a,
Krt18, Rabep1, Fahd1, Fbxl5, Retreg1, Rapgef4, Zfp385b, Irs2, Slc16a10, Nt5e, Rapgef5, Junb, Ppcs, Fpgs, Akr1c8, Esrrg, Depdc7, Rab17, Slc41a1, Fzd4, C5h1orf210, Id4, Klf11, Gadl1, Cyfip2,
Mcm10, Cdkn2aip, Bambi, Coq8a, Ptger3, Tom1l2, Ech1, Nalcn, Cpne8, Paqr7, Extl1, Ier3, Kng2, Wasl, Elapor1, Ddx21, Crybg2, Lgals3, Ppp1r3b, Bhlhe41, Ttpal, Nudt4, Slc38a2, Map7d1, Nr1h4,
Sgms1, Slc25a15, Ca3, Mphosph10, Hmox1, Isg15, Arhgef19, Tmcc3, Gadd45a, Acbd6, RT1-Ba, Sh2d4a, Fam117b, Fam149a, Aimp2, Rpa2, Hdip1, Il1r1, Tnfrsf1a, Acot2, Klf9, Mmd2, Lurap1l, Mthfr, Ddx18,
Ccdc6, Ildr2, Eif2ak4, Mal2, Cers6, Phldb2
